Organism: Rattus norvegicus
Source: Enrichr library DrugMatrix
Set type: genes differentially expressed in rat or human cells and tissues after a compound
Resource: https://ntp.niehs.nih.gov/drugmatrix/

Up-regulated or higher (325):
Aadat, Abcb11, Acaa2, Acadl, Acadm, Acadvl, Acat1, Acp2, Acta2, Adhfe1, Adi1, Adss2, Adtrp, Ak2, Akr1d1, Akr7a3, Alad, Aldh3a2, Aldh6a1, Amfr, Ang, Anpep, Aox1, Apcs, Apoa2,
Apoe, Arg1, As3mt, Asgr1, Atf3, Atp5f1a, Atp5f1c, Atp5mc1, Azgp1, Baat, Bcap31, Bckdhb, Bkgd, Bsg, C1qa, C3, Cand1, Ccdc47, Ccs, Cct2, Cd302, Cdc50a, Cdh1, Cdo1, Cdv3l1,
Ces1c, CES5, Cfi, Chchd3, Chpt1, Churc1, Clpx, Clta, Cnn3, Comt, Cox5a, Cox7b, Cp, Cpb2, Creld2, Crot, Crym, Csnk1d, Csrp1, Ctsc, Cxcl1, Cxcl12, Cyb5a, Cycs, Cyp1a2,
Cyp2c11, Cyp2c22, Cyp3a18, Cyp3a23-3a1, Cyp4f6, Cyp51, Dab2ip, Decr1, Dhtkd1, Dio1, Dnaaf9, Dpyd, Dpys, Dstn, Ece1, Eci3, Eef1b2, Eef1g, Ei24, Eif4e, Ephx1, Ephx2, Etfb, F10, Fabp1,
Fabp7, Fahd1, Fam111a, Fam120a, Fam162a, Fbp1, Fbxo9, Fetub, Fgb, Fh, Fos, Foxa2, Fth1, G0s2, G6pc1, Gadd45a, Gbe1, Gckr, Gclc, Gclm, Gfm1, Gk, Gnai3, Gnpnat1, Grhpr,
Gsta2, Gstm1, Gsta3, Hadh, Hadhb, Hao2, Helz2, Hhex, Hprt1, Hsbp1, Hsd17b10, Hsd17b12, Hsd17b6, HSD3B, Hspa5, Hspa8, Hspe1, Ier2, Il1a, Insig2, Isca2, Jun, Kank1, Kdelr2, Pnp, Kmo,
Kynu, Lamtor2, Lcat, Ldha, Ldhal1, Lgals8, Lipc, LOC120101643, LOC120102456, LOC685548, Lrpprc, Luc7l2, Lypla1, Mal2, Man1a1, Manf, Maob, Map2k5, Mcee, Mgat4b, Mgmt, Mgst1, Mif, Mpc1, Mrpl15,
Mrpl27, Mrpl53, Mrps27, Mrps30, Mrps35, Msmo1, Mtarc2, Myh9, Ndfip1, Ndufa3, Ndufa5, Ndufb7, Ndufs2, Ndufs6, Nipsnap1, Nit1, Nlrp6, Nme2, Nnt, Notch2, Nrep, Nubp1, Nudt7, Optn, Os9,
Osgin1, Otc, Pacc1, Pah, Park7, Pcca, Pck1, Pdcd6, Pdia4, Pdia5, Pgam1, Pgrmc1, Pgrmc2, Plk2, Pls3, Pnrc1, Pc, Pon1, Pon2, Ppa1, Ppdpf, Ppp1r3c, Prdx1, Prelid1, Prkd3,
Psma2, Psmb2, Psmb3, Psmb4, Psmc1, Pttg1ip, Pxmp2, Pyroxd2, Rab5if, Ran, Rarres2, Rb1, Rbis, Rdh7, RGD1565157, RGD1565889, Rida, Rnase4, Rpl10, Rpl32, Rpl35a, Rpl39, Rpl6, Rps17, Rps3a,
Rps5, Rps8, Rpsa, Sdc2, Selenoi, Selenop, Serf2, Serpina10, Serpina3m, Serpina3n, Shfl, Sigmar1, Slc10a1, Slc16a1, Slc22a1, Slc22a18, Slc25a20, Slc27a2, Slc34a2, Slc39a8, Slc46a1, Slc66a2, Slco2b1, Slpi, Smpdl3a,
Sod1, Sod2, Spp2, Ssr3, St3gal6, Stac3, Stbd1, Stt3b, Sub1, Suclg1, Sult1a1, Sult1b1, SULT1C1, Sult1e1, Tars1, Tbca, Tfam, Tgm2, Tgoln2, Tm4sf4, Tm9sf1, Tmbim6, Tmed2, Tmed9, Tmem135,
Tmem150a, Tmem97, Tpt1, Tsc22d1, Tspan31, Txn1, Ubqln1, Ugdh, Ugp2, Ugt2b15, Unc50, Upb1, Uqcrc2, Uqcrh, Vdac2, Vdac3, Vtn, Wfdc2, Xpc, Zc3h15-ps3, Zfp36, Zfp36l1, Zfp638, Znrf1

Down-regulated or lower (275):
A2m, Abi1, Acaa1b, Acads, Acox2, Acsl1, Acsl4, Adh1c, Adora3, Adprs, Ahcy, Akr1c14, Alas2, Alb, Alcam, Ammecr1l, Anp32e, Anxa1, Apoa1, Apoc1, Asic3, Tat, Atp1b1, Atp5mc2, Atp5mc3,
Atp5po, Atraid, Babam2, Banf1, Bpgm, Brd2, Bri3, Btf3, C1qc, C4bpb, C5h1orf210, Ca3, Canx, Capn15, Cavin3, Cd14, Cd36, Cd63, Cdc42, Cenatac, Cideb, Clec4f, Clu, Cnot8, Cnppd1,
Col18a1, Cope, Cops4, Copz1, Cpa1, Cpne8, Creg1, Ctsl, Ctss, Cul3, Cyp17a1, Cyp2c6, Cyp2e1, Cyp7a1, Dapk1, Ddx24, Ddx6, Depp1, Dgat2, Dhrs1, Dmgdh, Dnpep, Dram2, Dusp2, Ebp,
Ehhadh, Eif2s2, Eif4a1, Emc3, Etnk1, F5, Faap24, Fads1, Fads2, Fasn, Fcna, Fcnb, Fem1b, Flna, Fmo1, Fmo5, Furin, Gamt, Gc, Gck, Gda, Gdf15, Ghdc, Glod5, Glul,
Gstt3, Hacd2, Hacl1, Hal, Herpud1, Hmga2, Hmgb2, Hoga1, Hp, Hpn, Hrg, Hsd17b2, Hsd3b7, Ibsp, Inhbe, Itih3, Itih4, Itm2c, Katnbl1, Kcna2, Kel, Kgd4, Klf9, Kmt2b, Lage3,
Lamp2, Laptm4b, Lhpp, Lman1, LOC679725, Lrp1, Lyz2, Maf1, Map4k3, Mat1a, Mbl1, Med1, Mgat3, Mmp2, Mpp1, Mrpl9, Mrps12, Mrps24, Mrps5, Mtarc1, Myadm, Naxd, Ndufb5, Ndufb8, Ndufs7,
Nlgn2, Npc2, Nptxr, Nupr1, Pabir1, Papola, Papolb, Papss1, Papss2, Pbld1, Pccb, Pecr, Pef1, Pemt, Perp, Pfdn1, Pgap6, Phb2, Pigr, Pitpnb, Pkdcc, Pklr, Plaat3, Plac8, Plpp3,
Pmvk, Pnpla2, Polg2, Polr2f, Popdc2, Ppp1cc, Prdx2, Prdx4, Prg2, Prlr, Proc, Prodh2, Prph, Psmb10, Psmb7, Psmd3, Pts, Pxmp4, Rack1, Rbp1, Retsat, RGD1561181, RGD1563521, Rpl10a, Rpl12,
Rpp14, Rps10, Rps15, Rps19, Rrp7a, Rsad2, Rsl1d1, S100a4, S100a9, Sar1b, Sars1, Sc5d, Scn4a, Sdhb, Sds, Secisbp2l, Selenof, Selenow, Sephs2, Serpina11, Serpina3c, Serping1, Serpini2, Sert1, Sf3b2,
Shmt2, Slc37a4, Slc38a3, Slc6a12, Smad5, Sparc, Srd5a1, Srgn, Srrm2, Srsf5, Stap2, Stard10, Stat2, Stat3, Sult2a1, Swi5, Tacr1, Tagln2, Taldo1, Tln1, Tln2, Tmcc2, Tmed10, Tmed7, Tmem14c,
Tmem176a, Tmem256, Tmpo, Tnfrsf9, Tomm22, Tst, Tubb4b, Tubb5, Txndc15, Tyrobp, Ube2b, Ube2j2, UGT1A6, Uqcc2, Urod, Usp5, Vamp4, Vkorc1, Vps25, Vps51, Wbp2, Xpo7, Ybx3, Zeb1, Zfand6

Gene list: Acemetacin-2 mg/kg in Corn Oil-Rat-Liver-5d
